Organism: Homo sapiens
Source: Harmonizome dataset Carcinogenome Chemical Perturbation Carcinogenicity Signatures
Set type: small molecule perturbation
Association: gene-small molecule perturbation associations by differential expression of gene following small molecule perturbation
Measurement: gene expression by L1000 assay

Increased expression (169):
PPP1R13B, IKBKE, GFOD1, EPHB2, RBBP9, DUSP11, PDLIM1, TGFBR2, EML4, KCTD20, GPR176, TFDP3, TNFRSF10D, EEF2KMT, WDR4, PLEKHG5, LOC128966622, CTNNA3, PRAMEF26, LOC128966601, DNAAF3, TDRD1, CPAMD8, SCYL2, WASHC5,
ZNF623, CHIT1, ADPRH, GPR52, PROP1, VPS26C, PKD2L1, MCMBP, TNNI1, PSG2, REV1, SLC5A4, CPSF4, ADAMTS6, ZNF696, ROS1, CACNG1, GADD45A, LRRC40, KHDRBS2, LGI1, ZNF74, EMSY, MSRA, DCAF4,
BCAT1, ZNF253, EDA2R, HSD17B6, ABCC4, MYZAP, NTF3, ZFP30, EFR3B, SSTR1, NIPAL2, MYNN, ETV3, PKIA, TMSB10, TMEM143, HTR1E, NCS1, GABPA, IPO8, R3HCC1L, ENY2, GPR88, MYL9, RPL3L,
GOLGA6B, RBM19, SEMA4F, KITLG, RPRD1A, GRIN2A, CACNA1S, NR5A2, LINS1, SCN5A, ZNF778, BTNL2, MADCAM1, PLEKHA2, ATP8B4, ZNF318, AQP6, NEDD4, RAD54L, GNA13, MTNR1A, ERN1, PDCD1LG2, AMELY, ZSCAN32,
SLC8A1, GRIN2B, NDUFAF7, TRMT2B, SLC4A5, TMEM101, SLCO1C1, TRPC3, MED31, PDE3A, CCL24, ENTPD7, PSG3, TCEANC2, CCDC177, RNF146, KLF8, SLC26A4, SSX5, P2RY6, ACTR8, DFFB, OR51E2, RASSF8, LOC124900193,
GNRH2, PTPRJ, IL4, RAPGEF1, FAM120C, CHRNB3, TRHR, ZNF37A, LATS1, MAPK9, ZKSCAN8, MEN1, JRK, KCNA1, MRPS18C, HSF2BP, LPAR3, CLDN11, MYH7, METTL8, PMFBP1, EPB41L5, NEUROD2, KMT2D, WNT3,
LRRC14, SP4, OR10C1, FAM124B, EREG, PLPPR4, RERGL, ZCCHC4, ITGB1BP2, ZNF804A, HS6ST1, GNB1L, PYCR3, KANSL3, PSG6, ABRAXAS2, FGF23, FAABTP, COX7B

Decreased expression (45):
RGS2, RNF167, CHMP4B, CCNB1, PPIC, ITFG1, CD81, STXBP2, AKR7A2, BASP1, ATF5, TCTA, LAP3, NFKBIA, GDF15, CREG1, CTNND1, SLC67A1, NPDC1, UFM1, CRISPLD2, PCCB, AP2M1, SPINT2, OGDHL,
SIGIRR, ETFB, NUDC, BSCL2, RTN3, IFT88, IRF7, P4HA2, GMPPA, REEP5, TIMP1, DDRGK1, FXR2, SKIC2, SEC13, NT5DC2, GABARAP, ATP6AP1, CDKN2D, RPH3AL

Gene list: CRCGN015_MCF10A.WT.HP_24H:O02
UnTrt perturbation at 24 h in MCF10A.WT.HP (Carcinogenome)
